Mcf7 Treated Abemaciclib Sr11302 GSE157214 1
Homo sapiens, Enrichr library RNAseq Automatic GEO Signatures Human

Study: GSE157214
Set type: genes differentially expressed between conditions of a GEO RNA-seq study

Up-regulated or higher (250):
ABAT ABCB6 ABCC3 ABHD4 AC004057.1 AC010970.2 ACAA1 ACO2 ADAM15 ADAMTS9 ADGRG1 AGRN AHSA1 AKR1C1 AKR1C2 AKR1C3 ALG8 AMDHD2 ANKRD52 ANXA2 ANXA9 AP1B1 ARMCX3 ASAH1 ATP13A1
ATP13A2 ATP5MC1 ATP6V0B ATP6V0D1 ATP6V0E1 ATP8A2 ATP9A AUP1 BCAP31 BLTP2 C12orf75 C14orf132 C6orf132 CA12 CACNG4 CCDC86 CD63 CDKN1A CEMIP2 CERS2 CHMP3 CHPF CITED1 CLCC1 CLCN7
CLPTM1 CLPTM1L CLU CLUH CNDP2 COL5A1 CSRP1 CST3 CSTB CTSA CTSD CYB5R1 CYP1B1 DDX49 DHCR24 DHCR7 DNAJA1 DNAJC10 DPP3 DPP9 DUSP3 EEF1A2 EEIG1 EHD1 EIF4G1
EIF5 ELF3 EMC3 ENO1 EPHX1 ESPN FKBP1A FLNA FTH1 FTL FUCA2 G6PD GCLC GCLM GDF15 GNS GPI GPRC5A GRN GSN GTF3A H2BC12 H2BC21 HGD HM13
HMGCS1 HMOX1 HSP90AA1 HSPA1A HSPA1B HSPA5 HSPH1 IDE IDH1 IGF2R IRAK1 JAK1 JUP KIF1C KRT18 KRT19 KRT8 KRT80 LAMP1 LAMP3 LASP1 LGALS3 LIMK1 LRRC59 LSS
ME1 MFSD1 MFSD12 MGST1 MSMO1 MT-ND1 MT-ND3 MT-ND5 MT-ND6 MYBBP1A MYO1D NBPF1 NCLN NEU1 NKAIN1 NME1 NOL6 NOMO1 NOMO2 NOMO3 NPC2 NPDC1 NQO1 OPTN OSGIN1
PANX2 PAPSS2 PARD6B PCSK1N PCYOX1 PEBP1 PGAP6 PGD PGLYRP2 PHB1 PHLDA1 PIEZO1 PINK1 PIP4K2C PKM PLBD2 PLEC PLK2 POLR2L PRDX1 PREX1 PRKAR1B PSAP PTGR1 PXDN
PYGB QSOX1 RAB5IF RAP1GAP REEP5 RET RHOC RPN1 RPN2 RRBP1 RRP12 S100A10 SARAF SC5D SCARB1 SCPEP1 SEC11C SEC61A1 SEL1L3 SERINC2 SERPINA1 SERPINA3 SH3BGRL SLC12A9 SLC25A39
SLC2A1 SLC30A1 SLC33A2 SLC35F6 SLC48A1 SLC52A2 SLC7A5 SND1 SOX9 SPATS2L SPNS1 SPR SPRING1 SPTSSB SQSTM1 SRPRA SRPRB SRXN1 SSR3 SSR4 STC2 SULF2 SURF4 TALDO1 TFRC
TMED3 TMEM164 TNFRSF12A TPD52L1 TPRG1L TPT1 TRAM1 TRIM16 TRIM16L TTLL12 TUBA1A TXN TXNRD1 UBR4 UGDH UGGT1 UGT1A6 UGT2B15 UQCRB VAT1 VPS18 WDR77 WFS1 YKT6 ZMPSTE24

Down-regulated or lower (250):
PRR11, FSTL5, CCNB2, BIRC5, DBP, DLGAP5, ESPL1, RRM1, HMGB1, FN1, FKBP5, KIFC1, PLK1, KPNA2, CKAP2, TIMELESS, CDCA4, KIF23, CHTF18, RNASEH2A, BRIP1, POC1A, RACGAP1, MCM2, SRGAP2,
DCPH1, HADH, KIF20B, CENPM, NUP160, DDX17, LBR, E2F1, HMMR, CDCA8, POLD1, DTL, TP53I11, CDKN2C, H2AX, FOXM1, KNSTRN, CDCA7L, CDC20, RFC2, TUBA5P, C17orf58, ABCG1, SMC4, POGZ,
CNTNAP2, PTTG1, ORC1, H2AZ2, ANP32B, DEPDC1, PSRC1, NEURL1B, LIG1, RRM2, CDK2, CDKN3, GNL1, INPP5J, CRABP1, NCAPG, DNAJC9, UBE2C, SOCS2, GLUD1, BUB1, NCAPG2, SNX5, RNF5, H1-0,
KIF14, SLC4A10, TROAP, ANP32E, SMC2, FANCA, KCTD3, RFX5, RECQL4, DEK, RP11-437B10.1, ASF1B, AURKB, RAD21, RP11-673C5.1, CRABP2, SSRP1, UBE2T, MTHFD2, BRD8, KIF4A, SKA2, HLTF, DCK, STMN1,
PHGDH, TK1, STOM, NEK2, R3HDM2, GINS2, NCAPH2, TCF19, SUN2, RNF26, IMPA2, PHF19, SPAG5, PKMYT1, PADI2, ERBB3, DARS2, FANCI, LEO1, TPX2, NIPSNAP1, KIF20A, CENPU, FANCD2, HMGB2,
TXNIP, CEP55, MKI67, ATAD2, UBE2S, ARL6IP1, NUF2, PBX1, CIT, RMI2, AURKA, ASPM, CDKN1B, DHPS, TTK, PTPN12, MXD3, KIF12, PCLAF, HAUS4, DDX39B, PBK, TYMS, ZWINT, PPM1E,
ZNF496, DYNC2I2, GGH, GTSE1, NSD2, SYNE2, MCUB, PCNA, DNMT1, CDK1, UBALD2, MASTL, NET1, DHTKD1, NDC80, CCNA2, TOP2A, NUDT21, SNRPA, TMPO, CKS1B, ARHGAP11A, TMT1A, GPSM2, KMT5C,
DHFR, WBP1, KIF11, NCAPD2, INCENP, NCAPH, MYBL2, SMC3, ECT2, MDK, DUT, H2AZ1, LMNB1, KIF15, RPA3, METAP2, FANCG, PNRC2, PSIP1, CDC45, MAD2L1, RFC3, SREBF1, CCNF, E2F2,
RBMX, NUP210, NDE1, CDCA5, NUSAP1, NUCKS1, IQGAP3, ANLN, CENPF, NRGN, H3-3B, KIF2C, MCM5, HMGB3, CTD-2116N17.1, PRC1, CDT1, LGALS1, NDRG1, EEIG2, HMGN2, MCM7, KIF22, PRIM1, PCK2,
PLEKHF2, CCNB1, LAGE3, TACC3, RMND1, CHEK1, GOLGA2P7, PACSIN3, CDC25B, USP1, DHX40, TCEA3, NRM, UBR7, SLC43A1, HNRNPUL1, DDB2, CALM3, NASP, WDR54, CENPE, PPM1K, CENPH, H1-10, MT2A
